# PLAU

Organism: Homo sapiens
Source: Harmonizome dataset CM4AI KOLF21J CRISPRi Gene Perturbation Atlas
Set type: gene perturbation
Association: gene-gene perturbation associations by differential expression of gene A following perturbation of gene B
Measurement: gene expression by RNA-seq

plasminogen activator, urokinase. This gene encodes a serine protease involved in degradation of the extracellular matrix and possibly tumor cell migration and proliferation. A specific polymorphism in this gene may be associated with late-onset Alzheimer's disease and also with decreased affinity for fibrin-binding. This protein converts plasminogen to plasmin by specific cleavage of an Arg-Val bond in plasminogen. Plasmin in turn cleaves this protein at a Lys-Ile bond to form a two-chain derivative in which a single disulfide bond connects the amino-terminal A-chain to the catalytically active, carboxy-terminal B-chain. This two-chain derivative is also called HMW-uPA (high molecular weight uPA). HMW-uPA can be further processed into LMW-uPA (low molecular weight uPA) by cleavage of chain A into a short chain A (A1) and an amino-terminal fragment. LMW-uPA is proteolytically active but does not bind to the uPA receptor. Alternatively spliced transcript variants encoding different isoforms have been found for this gene. [provided by RefSeq, Feb 2009] (NCBI Entrez Gene Database, 5328)

Increased expression (216):
DTHD1, SCGB3A1, GLUD2, PRSS41, PCDHB3, SSTR1, PNMA5, KRT20, TNFSF14, OR2AG1, PPBP, SPINK6, SDR9C7, KRTDAP, SLC22A16, MS4A6E, SLC6A18, SRMS, SELPLG, MYBPHL, ZNF492, SCGN, LRRC55, MUC5B, C9orf152,
NLRP10, GMFG, KCNE4, F2, NEUROG3, HBZ, MUC20, SLC44A5, OR13C3, DRP2, RAPSN, NEU4, GRIA2, CIITA, ADAD2, MYOM2, SP7, SLC9C2, RFPL3, ADGB, B3GNT8, COXFA4L3, TMEM271, H1-6, SULT1B1,
C3AR1, ROPN1L, FLAD1, GPX5, CYP21A2, PNLIPRP1, DEPP1, DNAI7, CARMIL3, OR9H1, SPMIP10, CIMAP1C, SRARP, AKAIN1, EZHIP, CCDC197, DUSP29, ELOA2, VGLL1, FMOD, F8A2, CXCL16, PTP4A1, LDHAL6B, IL31RA,
PIK3CG, CYP2F1, TNFRSF17, TEX101, NHLRC4, TPTE, MYOC, OR52E6, ABCB11, NPIPB8, MTMR11, SAA4, S100B, CDKN2C, EXOC3L4, INSRR, PRB4, FOXS1, IL17REL, CTSS, VAX2, KRT13, SLC38A3, CHRFAM7A, ELANE,
PLCD4, EPX, POTEJ, CD27, VTCN1, PHOSPHO1, CD8A, SNTN, KCNH3, THEM5, PENK, CCL25, SVOP, AICDA, ZNF596, ISLR, VWA3B, SERPINA5, KCNF1, MKRN3, SLC17A8, EMX2, HHATL, SPANXC, CST4,
CST5, LYZ, HAMP, EREG, CCNI2, CLEC14A, ASCL1, LAMB4, DBH, SLC37A2, FXYD3, CCL27, BTC, SLC17A6, STAP1, CHRNA10, LRRC24, SPACA7, CYP7A1, CYP27B1, ZAP70, WNT10B, ZNF648, TTC34, ALDH3A1,
CAPSL, C4BPA, RAB7B, MYOZ2, HOXD10, LHB, GREM1, CCT3, CACNB2, IFITM10, DCXR, CCNL2, OR56A3, CD86, NLRP1, TRAF3IP2, CHEK1, ARIH2, TCEANC, HDHD5, SDC1, URB1, C10orf90, FPR3, SPRED2,
VAMP4, ANKRD52, CNIH1, CALR3, GLB1L2, ZNF574, SPACA6, PLA2G7, ALDH1A3, LAMP3, EIF5, H3C1, APTX, IRX1, GFUS, HS6ST1, NDUFB1, ANKH, CACHD1, SLC4A5, GMPS, SUPT16H, CDC123, RPAP1, PPP4R2,
RAB4B, ZNF853, AVIL, PTPRE, KIAA1586, OTUD5, CNOT11, HNRNPA1L2, MLX, ZNF706, ANKRD13C, DNA2, SPIB, MYO5C, TTLL6, RP9

Decreased expression (92):
- CCDC174 (coiled-coil domain containing 174)
- AGO2 (argonaute RISC catalytic component 2)
- SF1 (splicing factor 1)
- ZDHHC11B (zDHHC palmitoyltransferase 11B (putative))
- ALDH1A2 (aldehyde dehydrogenase 1 family member A2)
- SMYD5 (SMYD family member 5)
- PKIB (cAMP-dependent protein kinase inhibitor beta)
- DENND6B (DENN domain containing 6B)
- RWDD3 (RWD domain containing 3)
- ZNF175 (zinc finger protein 175)
- PROSER1 (proline and serine rich 1)
- RABL6 (RAB, member RAS oncogene family like 6)
- TMEM217 (transmembrane protein 217)
- ASGR2 (asialoglycoprotein receptor 2)
- SLC7A4 (solute carrier family 7 member 4)
- PDCL2 (phosducin like 2)
- PTOV1 (PTOV1 extended AT-hook containing adaptor protein)
- SCGB1A1 (secretoglobin family 1A member 1)
- NPPC (natriuretic peptide C)
- SAMD11 (sterile alpha motif domain containing 11)
- GPRC5D (G protein-coupled receptor class C group 5 member D)
- FAM186B (family with sequence similarity 186 member B)
- OR2AG2 (olfactory receptor family 2 subfamily AG member 2)
- NSG2 (neuronal vesicle trafficking associated 2)
- KLLN (killin, p53 regulated DNA replication inhibitor)
- RHOXF2 (Rhox homeobox family member 2)
- AKR1D1 (aldo-keto reductase family 1 member D1)
- PNLDC1 (PARN like ribonuclease domain containing exonuclease 1)
- GNG8 (G protein subunit gamma 8)
- TMPPE (transmembrane protein with metallophosphoesterase domain)
- C16orf78 (chromosome 16 open reading frame 78)
- TMEM139 (transmembrane protein 139)
- OTOF (otoferlin)
- CDHR4 (cadherin related family member 4)
- SIM1 (SIM bHLH transcription factor 1)
- SLC2A2 (solute carrier family 2 member 2)
- F5 (coagulation factor V)
- SLC22A8 (solute carrier family 22 member 8)
- VMO1 (vitelline membrane outer layer 1 homolog)
- FABP12 (fatty acid binding protein 12)
- CHST12 (carbohydrate sulfotransferase 12)
- TRMO (tRNA methyltransferase O)
- IER2 (immediate early response 2)
- DEGS2 (delta 4-desaturase, sphingolipid 2)
- NMRK2 (nicotinamide riboside kinase 2)
- PRKD2 (protein kinase D2)
- RNF208 (ring finger protein 208)
- RIN2 (Ras and Rab interactor 2)
- PRB3 (proline rich protein BstNI subfamily 3)
- CTSO (cathepsin O)
- TMEM38B (transmembrane protein 38B)
- ALDH3A2 (aldehyde dehydrogenase 3 family member A2)
- SHC3 (SHC adaptor protein 3)
- S1PR2 (sphingosine-1-phosphate receptor 2)
- ZNF302 (zinc finger protein 302)
- ITM2A (integral membrane protein 2A)
- MRPL44 (mitochondrial ribosomal protein L44)
- RHBDL1 (rhomboid like 1)
- ETFA (electron transfer flavoprotein subunit alpha)
- C1orf174 (chromosome 1 open reading frame 174)
- GNG2 (G protein subunit gamma 2)
- ALAS2 (5'-aminolevulinate synthase 2)
- CTBS (chitobiase)
- RBBP8 (RB binding protein 8, endonuclease)
- ATP8A1 (ATPase phospholipid transporting 8A1)
- ZMPSTE24 (zinc metallopeptidase STE24)
- AHSA1 (activator of HSP90 ATPase activity 1)
- POGLUT1 (protein O-glucosyltransferase 1)
- RPL3L (ribosomal protein L3 like)
- PABPN1 (poly(A) binding protein nuclear 1)
- RNF11 (ring finger protein 11)
- DOLPP1 (dolichyldiphosphatase 1)
- PPP6R2 (protein phosphatase 6 regulatory subunit 2)
- CLPSL1 (colipase like 1)
- ATP12A (ATPase H+/K+ transporting non-gastric alpha2 subunit)
- COPS7B (COP9 signalosome subunit 7B)
- SNCG (synuclein gamma)
- GMPR (guanosine monophosphate reductase)
- E2F1 (E2F transcription factor 1)
- CDHR3 (cadherin related family member 3)
- DLST (dihydrolipoamide S-succinyltransferase)
- DYDC2 (DPY30 domain containing 2)
- DRAM2 (DNA damage regulated autophagy modulator 2)
- CILP2 (cartilage intermediate layer protein 2)
- RAD51AP1 (RAD51 associated protein 1)
- CORIN (corin, serine peptidase)
- NOC3L (NOC3 like DNA replication regulator)
- SH2B3 (SH2B adaptor protein 3)
- ACHE (acetylcholinesterase (Yt blood group))
- MT2A (metallothionein 2A)
- TOX4 (TOX high mobility group box family member 4)
- TPM4 (tropomyosin 4)
